BC-39-JG96_0.01uM
Homo sapiens, Harmonizome dataset NIBR DRUG-seq U2OS MoA Box Gene Expression Profiles

Dose=0.01uM, Gemfibrozil, PPARalpha Agonists targeting PPARA (Novartis, 3463)

Link: https://pubchem.ncbi.nlm.nih.gov/compound/3463
Set type: drug perturbation
Association: gene-drug perturbation associations by differential expression of gene following drug perturbation
Measurement: gene expression by RNA-seq

Increased expression (5):
RPLP2 FAU FKBP1A C19orf33 ARL14

Decreased expression (5):
SPSB3, CHMP6, PPP1CA, POLR1A, NLGN2
